# CCDC43

Organism: Homo sapiens
Source: CM4AI KOLF21J CRISPRi Gene Perturbation Atlas, Harmonizome

Up-regulated genes (247):
VEZT, RBBP8NL, THSD8, SHISA8, SPHK1, SLC12A1, SLX1A, ORM2, HPGDS, RRAD, C11orf16, EOLA1, H1-8, SPINK9, PENK, CFAP276, ZNF440, SMIM5, TMCO5A, SPMIP10, SHE, TVP23A, ANKRD7, H4C2, AQP8,
PATE2, CUL5, IQCJ, CABP4, KLRK1, AKR7A3, LONRF2, TEDC2, AGBL4, RGPD3, IRF2BPL, MYO1A, IGFL3, MRPL30, DNAJC22, EXOC4, TBX5, COLEC10, ADAMTS13, DNER, SEPTIN14, GSDMA, CNGA4, CCL1, RIPOR3,
B4GALNT4, MRLN, SMG8, ATP4B, THEM5, TRPM5, RTBDN, HSD17B8, NPIPA5, RASSF5, RIMBP3C, H4C1, CCIN, A1CF, PPP1R7, PIH1D2, NUTM2A, NBPF9, SMPX, PAX5, WNT11, DTWD1, GARIN1A, TCAIM, LOC122455342,
ATP5IF1, UNC119B, SULT1A2, PNOC, TEX38, PXT1, CHRM4, HJV, LACTBL1, SSTR1, HACD1, SST, ARL13A, ECI2, CLCNKB, GOLGA6A, DBT, BOLA2, POLE2, NPIPB8, FRMD7, ADIG, CLIC5, EPO, GNLY,
ST8SIA6, DDIT4L, FIBIN, AP4E1, CTF1, FAM135B, CKM, SMCO3, PTPRQ, MYOT, TIMP4, CAMK2B, ANKLE2, UNC119, PCDH18, PF4V1, LCN12, GJB1, GOLGA6L4, ATP6V0C, KCNA6, KPNA6, GMFG, OPRK1, AMH,
SERTM2, YY2, STK31, OR10AG1, ZAR1L, FAM131C, TNFSF15, RPL12, KCNJ12, NARS1, AMBP, NTSR2, NUPR1, MAP1LC3C, MFSD6L, LRRC55, GFY, EGLN2, NME4, SPDEF, GLT1D1, PRG4, SGK2, SDR16C5, YDJC,
SPI1, SPAG8, TREX2, CD8A, STX11, KLK4, RASAL3, MARCOL, NCR1, CDH15, XKRX, HLA-DMB, NME8, KIAA1671, CBY2, ZAP70, RPS11, PTH1R, PHF24, C19orf67, RUVBL1, STMN4, HSD17B1, CCR6, MYH15,
UBA7, ACKR2, BPIFC, RANBP3L, SLC36A2, LMO2, SALL3, SRRM2, OTOF, TTLL4, ENDOV, FAM228A, SPAG4, FOXL1, OR5A2, CLRN1, KMT2B, IMPG2, NMRK2, DHRSX, RGPD4, B3GNT8, SRD5A2, C1orf141, FAM3D,
ZNF627, PABPN1, GFAP, SVOP, NOXRED1, HP, DKK2, RSPH6A, ABCB11, ASPG, METTL14, C3orf49, ANKK1, GDAP1, GJB5, NDST4, SPDYE11, BBIP1, TMEM161A, ACHE, H4C3, PLA2G4D, GP1BB, GDF5, MCHR2,
NOVA2, TSGA10IP, PCDHGB5, VN1R1, PROK1, TECRL, PARP3, NOTUM, TMPRSS6, PRAP1, CXorf58, GASK1B, IBSP, HRH1, IL17D, DCAF4, CA3, OXGR1, EPHA10, ABCC9, FAM184A, STRC
